Organism: Homo sapiens
Source: Harmonizome dataset LINCS L1000 CMAP CRISPR Knockout Consensus Signatures
Set type: gene perturbation
Association: gene-gene associations by differential expression of gene A following perturbation of gene B
Measurement: gene expression by L1000 assay

Increased expression (250):
IFI27, S100P, GPRC5A, EGR2, ATF3, RNF167, ANXA1, FABP4, HSPB8, FABP5, AKAP12, TNFSF10, ALDH1A3, SERPINB1, RGCC, ANXA3, TSPAN8, SERPINB9, LITAF, EIF2S3, CDKN1A, CAV2, TAGLN2, MMP10, XIC,
COX7A1, NIBAN1, PPARG, CHRDL1, ARMCX3, PPP1R15A, ISG15, KRT18, ADAMTS5, IFI44L, MCAM, MTUS1, CRYAB, IFIT3, MYBPC1, ABCA8, ANO1, CLIC5, EGR1, ADH1B, FXYD3, CAV1, EEF1A2, COL15A1, KRT7,
CLDN7, FILIP1L, GCNT3, ITM2A, CDH5, GABRP, RAB9A, PTHLH, SLC6A14, CRK, CXCL2, MEOX2, ACTB, CAMK2N1, SPATS2L, PCSK5, TACSTD2, LCP1, ATP1A2, DEFB1, AREG, SLC7A11, CITED2, CD93, CYP1A1,
SSR3, CNTN1, F2R, KLF6, ZNF652, EMCN, SAMD4A, GUSBP3, RTN2, MCL1, GABARAPL1, EGFL6, IFI6, SORBS1, STAT5B, EIF5A, GATA6, JPT1, TTN, TFRC, CXCL13, DKK1, CD55, SLC12A2, SERPINB2,
TNNC1, KLK10, LGALS13, CLDND1, CD99, IL32, MT1M, ACTA2, ITIH5, H2AC6, S100A10, ARHGAP29, PHLDA1, ABLIM1, APOD, S100B, COL14A1, SELE, PLAAT3, KRT23, ACTA1, SCGB2A2, CCNA2, TPM4, ADAT1,
EDNRB, DCN, RHOA, DHRS7, NRN1, KRT14, KDM6A, AMIGO2, RBM48, PRSS23, NRBF2, OGN, TCIM, MT1E, F2RL1, CD69, DNAJB9, RNF125, ADIPOQ, LIMA1, PDZD2, TSPAN1, MNAT1, FHL1, PLA2G2A,
PMAIP1, FLT1, ANXA2P2, AQP1, PTGIS, CTSW, TRIM16, IFIT1, CARMIL1, KLF4, CARD10, TFPI, NPIPB3, DAZAP2, AZGP1, MGLL, VWF, REL, LHFPL6, MUC5B, LAMP3, PAPSS2, MX1, MPHOSPH8, HSPA1A,
INPP4B, GNLY, CA2, OXTR, RBMS1, SAMD9, CFH, PRSS8, SCNN1A, CLIP1, MFAP5, ADO, KLHL41, MMP1, ACTG2, ABCG2, HOPX, ZNF426, GTF2H2B, ACTN2, PSMB8, TCTA, HBEGF, VEGFD, CFD,
MS4A4A, ASS1, ISG20, CEACAM1, SPINK1, ADPRM, CAVIN2, MT2A, CASP2, LPP, ZKSCAN1, CXCL1, COX7C, ARAP2, ATF4, GPR137B, POLR1D, ELF1, ENPP2, BMAL2, ZMAT3, TANK, LMCD1, NCK1, SPRR3,
IFITM1, PKP2, IL1B, STATH, CTTN, FHL2, SOX4, TGFBR3, CRIP1, EFNA1, ABHD17B, IL1A, ANG, ERGIC2, CCL4, IL1RN, PDLIM3, LSM5, MYL12A, LAMA2, ATG12, MBNL2, MSX1, FOXO1, GALNT6

Decreased expression (250):
MAP7, FGFR3, XPO7, AKR7A2, ABCC4, TXNDC9, BASP1, NOTCH2, ZWINT, CCNF, HTRA1, PFKM, KDM5D, CDC20, CBX5, ABCB6, TMEM158, KIF1B, PDGFC, TSPYL5, TIMM22, NAV2, PTTG1, YKT6, NUDT11,
EPHX2, SLC25A14, TBC1D16, TSPAN4, MBOAT7, CDC25B, SERPINI1, IPO9, PFN2, CHST2, CCNB2, TULP4, UBR7, RTN3, INSIG1, WT1, VTCN1, VCAM1, IARS2, LMNB2, RERE, TOB1, NPY, ARG1, LTBP1,
DCT, AURKA, ESPL1, MAP3K5, TECR, SLC37A4, CDK11A, LEF1, IGFBP5, POLD2, SSX2IP, PRC1, CYP4F3, ATG2A, CROCCP2, ARHGAP22, FARP1, LDOC1, PFKL, TIMELESS, NEAT1, IFT122, LSS, PPP3CA, CRISP3,
DCXR, PCP4, COL1A2, RPS4Y1, AMPD2, TARDBP, GTPBP1, MACROD1, DVL1, BIRC5, HMGB3, MOK, H2AX, RAPSN, WNT5B, SLC39A14, EIF1AY, BCL11A, ACAT2, SLC35E2B, NSMF, HGSNAT, KIF4A, TMEM106C, PLCB3,
CEP70, GLDC, DHCR24, RANGAP1, PHGDH, EPHB2, TAF15, PPP1R14B, DACH1, PSRC1, DGS2, FKBP10, NRGN, FOCAD, BLNK, SLC7A8, ENPP1, NUDCD3, TNS3, PHF1, BGN, FOXM1, RXRA, SSRP1, NADK,
STUB1, NUSAP1, BCAT2, GBE1, TSEN34, POLE, USP1, MTG1, KIF18B, ADCY2, CBS, AKR1B1, CTSK, GAA, DHCR7, MYBL1, SMARCA4, SKIC2, MIOS, INTS1, CLSTN1, SLC20A1, TENM4, AHSG, LBR,
CLGN, CRIP2, UGT2B17, MFN2, CAMP, FTH1, HDAC6, BAG6, PPP2R5C, CHI3L1, PCYT2, LIG1, CDC7, PRPF4, ANXA6, TBC1D5, TMEM97, HADHA, ZMIZ1, SDC1, SYNE3, SMC4, FAM117A, PER3, AKR7A3,
SCG5, PRKD3, FASN, SRM, CCDC92, TAF5, KCNS3, NAXD, GGA1, TUBG1, CSGALNACT1, CDC42EP3, CRISPLD2, FST, CPVL, ATP6V0A1, CXCL9, NEO1, RRAGA, SREBF2, EPHB6, C2CD2, REEP4, FANCI, UROD,
LRP8, PRRC2A, NGRN, RMND5B, FADS1, NISCH, WDR6, ZCCHC14, UPF3A, KCNJ15, HOXC10, GCAT, SLC3A1, MGAT2, PKM, IPO13, MYCL, CERK, UBE4B, PSMD2, ADAM28, TACC3, UBE2C, AP2S1, POU2AF1,
PCYOX1L, DBN1, ZNF248, AUTS2, LAMP5, SNRNP200, MAMLD1, EIF4G3, HMGN3, SLC25A22, UNC119B, PRRC2B, PGLYRP1, NEK2, CTSZ, NBPF10, ODC1, GAS6, CIT, VOPP1, TRMT5, NPRL2, DEFA5, SORL1, TXLNA

Gene set: BMPR1B
bone morphogenetic protein receptor, type IB. This gene encodes a member of the bone morphogenetic protein (BMP) receptor family of transmembrane serine/threonine kinases. The ligands of this receptor are BMPs, which are members of the TGF-beta superfamily. BMPs are involved in endochondral bone formation and embryogenesis. These proteins transduce their signals through the formation of heteromeric complexes of 2 different types of serine (threonine) kinase receptors: type I receptors of about 50-55 kD and type II receptors of about 70-80 kD. Type II receptors bind ligands in the absence of type I receptors, but they require their respective type I receptors for signaling, whereas type I receptors require their respective type II receptors for ligand binding. Mutations in this gene have been associated with primary pulmonary hypertension. Several transcript variants encoding two different isoforms have been found for this gene. [provided by RefSeq, Feb 2012] (NCBI Entrez Gene Database, 658)
Link: https://ncbi.nlm.nih.gov/gene/658
